CPC006 MCF7 6H-cay10594-20.0
Homo sapiens, Enrichr library LINCS L1000 Chem Pert

Set type: genes differentially expressed after treatment with a drug or compound
Resource: https://clue.io/

Up-regulated or higher (128):
- ACP1 (acid phosphatase 1)
- ACP2 (acid phosphatase 2, lysosomal)
- ACTN2 (actinin alpha 2)
- ACVR1B (activin A receptor type 1B)
- ACVR2A (activin A receptor type 2A)
- ADAM10 (ADAM metallopeptidase domain 10)
- ADH5 (alcohol dehydrogenase 5 (class III), chi polypeptide)
- ADRA2A (adrenoceptor alpha 2A)
- ADRA2B (adrenoceptor alpha 2B)
- AGO2 (argonaute RISC catalytic component 2)
- AGPAT1 (1-acylglycerol-3-phosphate O-acyltransferase 1)
- AKR1C2 (aldo-keto reductase family 1 member C2)
- AMDHD2 (amidohydrolase domain containing 2)
- ANP32A (acidic nuclear phosphoprotein 32 family member A)
- APOL3 (apolipoprotein L3)
- APOL5 (apolipoprotein L5)
- ASRGL1 (asparaginase and isoaspartyl peptidase 1)
- ATG3 (autophagy related 3)
- ATG5 (autophagy related 5)
- ATP11B (ATPase phospholipid transporting 11B (putative))
- BATF (basic leucine zipper ATF-like transcription factor)
- BBLN (bublin coiled coil protein)
- BHLHE40 (basic helix-loop-helix family member e40)
- BLOC1S1 (biogenesis of lysosomal organelles complex 1 subunit 1)
- BTF3P11 (basic transcription factor 3 pseudogene 11)
- C2CD5 (C2 calcium dependent domain containing 5)
- C5 (complement C5)
- CACNB1 (calcium voltage-gated channel auxiliary subunit beta 1)
- CACNG4 (calcium voltage-gated channel auxiliary subunit gamma 4)
- CACYBP (calcyclin binding protein)
- CALU (calumenin)
- CARMIL1 (capping protein regulator and myosin 1 linker 1)
- CAT (catalase)
- CBLL1 (Cbl proto-oncogene like 1)
- CCDC144A (coiled-coil domain containing 144A)
- CCL25 (C-C motif chemokine ligand 25)
- CD40 (CD40 molecule)
- CDC20 (cell division cycle 20)
- CDHR1 (cadherin related family member 1)
- CDKL1 (cyclin dependent kinase like 1)
- CEP135 (centrosomal protein 135)
- CEP68 (centrosomal protein 68)
- CEP76 (centrosomal protein 76)
- CEP83 (centrosomal protein 83)
- CFLAR (CASP8 and FADD like apoptosis regulator)
- CHRDL1 (chordin like 1)
- CHST5 (carbohydrate sulfotransferase 5)
- CIZ1 (CDKN1A interacting zinc finger protein 1)
- CLEC4A (C-type lectin domain family 4 member A)
- CLTA (clathrin light chain A)
- CLU (clusterin)
- CNTN1 (contactin 1)
- CPD (carboxypeptidase D)
- CPNE6 (copine 6)
- CRB1 (crumbs cell polarity complex component 1)
- CRISP1 (cysteine rich secretory protein 1)
- CRTAP (cartilage associated protein)
- CYP2J2 (cytochrome P450 family 2 subfamily J member 2)
- CZIB (CXXC motif containing zinc binding protein)
- DHX9 (DExH-box helicase 9)
- DLGAP4 (DLG associated protein 4)
- DNMT3L (DNA methyltransferase 3 like)
- DSG2 (desmoglein 2)
- DYNLT1 (dynein light chain Tctex-type 1)
- ECD (ecdysoneless cell cycle regulator)
- EFNB1 (ephrin B1)
- ENSA (endosulfine alpha)
- ENTREP3 (endosomal transmembrane epsin interactor 3)
- EP400 (E1A binding protein p400)
- EPHA2 (EPH receptor A2)
- EPN2 (epsin 2)
- EPPK1 (epiplakin 1)
- ERLIN1 (ER lipid raft associated 1)
- ETV5 (ETS variant transcription factor 5)
- FAIM (Fas apoptotic inhibitory molecule)
- FAM13B (family with sequence similarity 13 member B)
- FBXL12 (F-box and leucine rich repeat protein 12)
- FDFT1 (farnesyl-diphosphate farnesyltransferase 1)
- FERRY3 (FERRY endosomal RAB5 effector complex subunit 3)
- FOXE1 (forkhead box E1)
- FSCN1 (fascin actin-bundling protein 1)
- GDI2 (GDP dissociation inhibitor 2)
- GOLGA2 (golgin A2)
- GRID2 (glutamate ionotropic receptor delta type subunit 2)
- GRIK1 (glutamate ionotropic receptor kainate type subunit 1)
- HCRTR2 (hypocretin receptor 2)
- HDAC1 (histone deacetylase 1)
- HESX1 (HESX homeobox 1)
- HSD17B11 (hydroxysteroid 17-beta dehydrogenase 11)
- HTR1B (5-hydroxytryptamine receptor 1B)
- HTR1D (5-hydroxytryptamine receptor 1D)
- HTT (huntingtin)
- IAPP (islet amyloid polypeptide)
- ICA1 (islet cell autoantigen 1)
- IFNA2 (interferon alpha 2)
- JUN (Jun proto-oncogene, AP-1 transcription factor subunit)
- LOX (lysyl oxidase)
- MAIP1 (matrix AAA peptidase interacting protein 1)
- MARS1 (methionyl-tRNA synthetase 1)
- MCOLN1 (mucolipin TRP cation channel 1)
- MIA2 (MIA SH3 domain ER export factor 2)
- NAXD (NAD(P)HX dehydratase)
- NOTCH1 (notch receptor 1)
- NPM1 (nucleophosmin 1)
- NPM3 (nucleophosmin/nucleoplasmin 3)
- PCLAF (PCNA clamp associated factor)
- PDGFRL (platelet derived growth factor receptor like)
- PDLIM4 (PDZ and LIM domain 4)
- PGGHG (protein-glucosylgalactosylhydroxylysine glucosidase)
- PLCE1 (phospholipase C epsilon 1)
- PLS1 (plastin 1)
- POLE2 (DNA polymerase epsilon 2, accessory subunit)
- PPFIA1 (PPFI scaffold protein A1)
- PRKAG2 (protein kinase AMP-activated non-catalytic subunit gamma 2)
- RAD50 (RAD50 double strand break repair protein)
- RALBP1 (ralA binding protein 1)
- RENBP (renin binding protein)
- RPA2 (replication protein A2)
- SMNDC1 (survival motor neuron domain containing 1)
- SSBP2 (single stranded DNA binding protein 2)
- TLCD3A (TLC domain containing 3A)
- TPM1 (tropomyosin 1)
- TRIM13 (tripartite motif containing 13)
- TRIM2 (tripartite motif containing 2)
- VCAM1 (vascular cell adhesion molecule 1)
- YJU2 (YJU2 splicing factor homolog)
- ZC3H7B (zinc finger CCCH-type containing 7B)
- ZWINT (ZW10 interacting kinetochore protein)

Down-regulated or lower (36):
AGER, AHCYL2, ALDH6A1, ANKRA2, APBB2, ATP6V1D, BRD4, BSPRY, BTD, CADM4, CCDC15, CCND3, CENPC, DDB2, DDX4, DDX47, DKC1, DNAJC1, DOP1A, DTNB, EID1, EML3, FLAD1, GRIN1, HFE,
HLA-DRA, HOXB8, HSPH1, ICAM3, LINC01565, LLPH, MELK, MMP1, MTCL1, PPID, TFDP1
